Drug dgidb www interaction annotated, PMC6362041 (Table2)
Homo sapiens, Enrichr library Table Mining of CRISPR Studies

Study: PMC6362041
Set type: hits from tables of published CRISPR screens

Genes (14):
BMPR1A, FCGR3A, GPX2, GPX4, GSS, GSTP1, HSD11B1, KCNJ3, NAAA, NAMPT, NR1I3, PROZ, SIRT1, SIRT3
